# resveratrol DB02709 human GSE25412 sample 3500

Organism: Homo sapiens
Source: Enrichr library Drug Perturbations from GEO
Set type: genes differentially expressed after treatment with a drug or compound
Resource: http://www.ncbi.nlm.nih.gov/geo/

Up-regulated or higher (250):
PEPD, ACER2, PLA2G4C, LIF, ZFP36, DUSP1, GADD45A, KIF5C, RHCG, LGMN, CPEB4, CD55, RELB, KLHL5, KLF4, ITGAX, NMRAL2P, CEMIP2, ZC3H12C, TPP1, ATP10D, NCF2, CITED2, LEMD1, EPAS1,
WDR44, LIPH, CPE, LAMB3, TP53INP1, CTSV, LACC1, SQSTM1, LPIN1, EPHA2, ENC1, SRXN1, BAIAP2L1, APOBEC3H, RCAN1, JUND, KDM7A, YPEL2, CRISPLD2, SLC16A13, KIAA0513, TNFRSF21, OSMR, RASD1, LIPG,
EXT1, SAV1, PTPRE, LYN, L1CAM, ADTRP, CRIM1, HCAR3, CEACAM6, CEMIP, ANKRD1, SDC4, NEDD9, MYO1E, CSGALNACT2, FYN, SERPINE2, NECAB2, ERO1B, MFGE8, GFPT2, CPM, DDIT4, CD44, SAT1,
TNFAIP8, HMGN2P46, CYLD, RND1, TXNRD1, TES, OSGIN1, RAET1L, SERPINI1, DUSP10, LMO7, SPATA18, PPP1R15A, SFN, STXBP1, AQP3, ZFYVE1, ITGA3, GDF15, HSPB8, CLDN1, GPR50, FAS, LDLR, IER3,
KRT80, GPR155, DENND3, FBXO32, ATF3, ANXA3, ALDOC, HIVEP2, SERPINE1, NEU1, ITPR1, PAG1, GPRC5A, CSF1, ZSWIM6, BBC3, SLFN5, CYP4F11, F8, CXADR, BTG2, MAP1B, NFIL3, AHR, PHLDA1,
ITGA6, MCAM, IL32, UCA1, GLRX, SORBS1, BIRC3, CPEB2, SEMA7A, TNF, ITGA2, MXD1, EDN1, HEG1, SLPI, CCN1, NR4A1, CD68, IL18, RND3, PTGR1, CCL20, ID3, DNAJB9, KLHL24,
ELOVL4, SESN3, MIR21, DAPP1, PIGA, HYCC1, RETSAT, SLIT2, SNAI2, LAMC2, RAB24, SESN2, STEAP4, FTL, RPS27L, THEMIS2, PRSS8, EPHX1, PFKFB2, NTN4, IL17C, RAB32, MAP2, TMEM45B, TXNDC16,
MAK, TSPAN31, DDIT3, TGFBI, NFKBIZ, CDR1, ATP6V1C2, LOXL2, TFPI2, FOS, PCBP3, WDR47, EGR1, PLK3, HBEGF, PLAU, MIR147B, TP53I3, GM2A, SERPINB9, CXCL8, LAMA3, BHLHE40, TNFRSF9, PSAT1,
ASNS, ELL2, KCTD11, ARSA, JUN, GSN, AMOTL2, MICA, ARHGAP29, CHPF, MARCHF3, TNFRSF10C, CX3CL1, BTG1, PLK2, ACSS2, THBS1, STX11, TNFSF9, GCLM, CHAC1, PLAUR, RASEF, TMEM156, WIPI1,
ICAM1, CDKN1A, PLD1, KHDRBS3, S100P, LCN2, ARHGAP42, SEL1L3, GEM, ABCC3, RTL5, ELF3, TGFA, SEMA3B, SLC7A11, NPC2, HLA-DQB1, SERPINB5, SERTAD1, TIMP2, DUSP5, CHD2, NFKB2, GPR87, KRT16

Down-regulated or lower (350):
AARD, ADAT2, AFAP1L2, AKAP6, ALG1L1P, ANKFN1, ANKRD22, ANLN, ANP32E, ARHGAP11A, ARHGAP11B, ASPM, ATAD2, ATAD5, AURKA, AURKB, BIRC5, BLM, BRCA1, BRCA2, BRIP1, BST2, BUB1, BUB1B, C18orf54,
C2orf15, C5orf34, C6orf141, C9orf152, CAB39L, CCDC34, CCNA2, CCNB1, CCNB2, CCNF, CDC20, CDC23, CDC25A, CDC25C, CDC45, CDC7, CDCA2, CDCA3, CDCA5, CDCA7, CDCA8, CDK1, CDKN2C, CDKN3, CDT1,
CENPA, CENPE, CENPF, CENPI, CENPK, CENPL, CENPO, CENPW, CEP55, CHAF1A, CHEK1, CIP2A, CIT, CKAP2L, CKS1B, CLEC7A, CMPK2, COQ3, CREB3L4, CYP4B1, DCLRE1B, DCPH1, DDIAS, DDX60, DEPDC1,
DEPDC1B, DLEU2, DLGAP5, DNA2, DSN1, DTL, DTYMK, E2F2, E2F8, ECT2, ELOVL2, ELOVL6, EME1, ENPEP, ERCC6L, ESCO2, ESPL1, ETNK2, EXO1, FAABTP, FAAP24, FAM111B, FAM156B, FANCA, FANCD2,
FANCG, FANCI, FAR2, FBXO5, FERMT1, FOXM1, FRRS1, FST, GALM, GEN1, GIMAP2, GINS1, GINS2, GINS3, GPER1, GPSM2, GPX8, GTSE1, H1-2, H1-3, H1-4, H1-5, H2AC12, H2AC14, H2AC15,
H2AC16, H2AC20, H2AC21, H2AC4, H2AC7, H2AC8, H2BC10, H2BC11, H2BC12L, H2BC13, H2BC14, H2BC15, H2BC4, H2BC6, H2BC7, H2BC9, H3C1, H3C11, H3C12, H3C13, H3C2, H3C7, H3C8, H4C1, H4C12,
H4C2, H4C3, H4C4, H4C5, H4C6, HASPIN, HCAR1, HELLS, HERC6, HGD, HIRIP3, HJURP, HMGB2, HMMR, HNRNPD, IFI44, IFI44L, IFIH1, IFIT1, IFIT2, IFIT3, IFITM1, IGFBP5, IL20, INCENP,
IQGAP3, ISG15, ITGB6, KBTBD7, KIF11, KIF14, KIF15, KIF18A, KIF18B, KIF20B, KIF22, KIF23, KIF2C, KIF4A, KIF4B, KIFC1, KNL1, KNSTRN, KNTC1, LIN9, LINC00052, LMNB1, MAD2L1, MANEA, MASTL,
MCM10, MCM2, MCM3, MCM4, MCM5, MCM6, MCM7, MCM8, MDC1, MELK, MIS18BP1, MKI67, MLKL, MMACHC, MME, MMS22L, MTBP, MTFR2, MTHFD1, MX1, MX2, MYB, MYBL2, NAALADL2, NCAPD2,
NCAPD3, NCAPG, NCAPG2, NCAPH, NDC80, NEIL3, NEK2, NUF2, NUSAP1, OAS1, OAS2, OAS3, OASL, OIP5, ORC1, ORC6, PARP9, PARPBP, PBK, PCLAF, PDK2, PDZK1, PHF19, PIK3C2G, PIMREG,
PKMYT1, PLCH1, PLCXD1, PLEKHS1, PLK1, PLK4, POLA2, POLE2, POLQ, PRC1, PRIM1, PRLR, PRR11, PRR15L, PSRC1, PTBP2, PTTG1, RACGAP1, RACGAP1P1, RAD51, RAD51AP1, RAD54L, RAPGEFL1, RERG, RFC3,
RFC4, RIBC2, RMND1, RNU5D-1, RRM2, RUMY1, RUMY4, SACK1A, SACK1D, SAMD9, SAMD9L, SASS6, SERTAD4, SGO1, SGO2, SHCBP1, SIDT1, SKA2, SKA3, SKP2, SLC15A3, SLC16A14, SLC18B1, SLC1A2, SLC4A10,
SLITRK6, SMC2, SMC4, SP110, SPAG5, SPC24, SPC25, SPDEF, SPDL1, STIL, SULF1, SUV39H1, SYNPO2, SYTL5, TACC3, TCF19, TFAP4, TICRR, TIMELESS, TMPO, TMT1A, TNFSF10, TOE1, TOP2A, TP63,
TPX2, TRAF5, TRERF1, TRIM14, TRIP13, TROAP, TTF2, TTK, UBE2C, UBE2T, UGT2B15, UGT2B28, UGT2B7, UNG, USP18, VWC2L, WDHD1, WDR62, WDR76, XAF1, XRCC2, ZBTB2, ZGRF1, ZNF367, ZWINT

Study: GSE25412
